# BRD-K32282076

Organism: Homo sapiens
Source: Harmonizome dataset LINCS L1000 CMAP Chemical Perturbation Consensus Signatures
Set type: small molecule perturbation
Association: gene-small molecule associations by differential expression of gene following small molecule perturbation
Measurement: gene expression by L1000 assay

Increased expression (180):
DSG2, APTX, GALK2, SGMS1, ROR1, GSAP, PRCP, ITGAM, SCN3A, DPYD, PTPRC, ZNF280D, TAS2R4, SEC23B, DET1, DENND4A, FZD7, CASD1, KRIT1, UPF3A, MELK, MAGEC1, BET1, ANAPC13, MSH3,
WASHC3, PKP4, CST4, RFPL3, MLLT11, WIPF1, ZNHIT6, ESRRG, SLC25A17, LINC00115, RFPL2, NEMF, SPG21, CTBS, AZGP1P1, HTN1, NEK9, NT5C2, G6PC2, GLRB, HLA-F-AS1, TMEM258, RPL41, TRIM32, HECW1,
ZKSCAN7, CYP24A1, TCF12, PUM2, SOCS5, DUS4L, GSE1, SMC5, ACADSB, HDGFL3, SH3BGRL, PIGV, ZMYND11, THAP10, TMED7, MCCC2, XPOT, ECHDC1, REXO2, PBX1, ARL5A, ABCC10, MORC4, BRIX1, NOTCH2NLA,
EEF1AKMT3, KRT38, IKZF2, OGFRL1, C11orf71, MRPS33, SKIC3, HTN3, MAGOHB, PEX7, EVI2A, MFSD6, ARGLU1, STAM2, GTF2A2, TUSC3, HSPA1A, TM4SF1, DIAPH3, BBS1, ZZZ3, AUTS2, TCEAL9, TMCO6, TAF9,
BCKDHB, ODAM, MINPP1, CDKN2AIP, GOLGA6A, DDX47, ABCG1, RAP1A, MLLT10, SOCS6, PDE10A, ADGRF5, PTPRD, HDDC2, MCFD2, IL27RA, PROZ, MOCOS, RPL34, SMARCA2, NOP10, CYP39A1, STAM, RNF111, ZNF532,
COCH, KCNAB1, VPS50, PKD2, TCTN3, PCID2, ZBED4, TBC1D12, THUMPD1, TRMT61B, IL21, BTN3A2, IMPACT, AKT3, SYNJ2, HMG20A, SNAPC5, MERTK, SLC38A6, HIF1A, PIK3C3, LONP2, DUSP12, FCGR3B, MRPL3,
SOAT1, CKS1B, MORF4L2, HGF, MS4A2, FKBP11, NARS1, SRPK1, JCHAIN, COMMD10, ICE2, RIT2, RPS27, MOCS2, CST1, ALG8, AZI2, UBE2G1, RBM48, PLXDC1, MCM6, CCDC82, H2AZ1, DCTN6, MED21,
IL17A, PUM3, PEX1, DPAGT1, HEATR3

Decreased expression (390):
CLTB, NRBP1, GNAI2, IGFBP2, PEX16, UBE2S, MAPK8IP1, LSR, PEX2, FZR1, LMAN2, TMEM259, ARL6IP4, ABCF3, TIMP2, CLPTM1, EEF1A2, YKT6, ILKAP, UQCRC1, SGTA, TUBB3, TOLLIP, CEP131, PSMD13,
BAK1, TAOK2, DYRK1B, TMEM160, PPP2R1A, GP9, MGAT1, UBE2M, GPC1, ATP5F1D, AP2S1, ILK, FUT6, CSK, DAPK3, RALY, PLOD3, NOSIP, TFPT, ERCC2, GNB2, ABCD1, DDX49, HRAS, ITPKC,
GPS1, SNX17, MMP17, ABCB8, WDR62, MXD3, SNN, CTSD, AMH, BIRC5, MAP2K2, PSMC4, SLC35C1, TWF2, MYBL2, SLC9A3, VDAC2, ADGRB1, IL22RA1, RAB4B, PRPF6, PYGB, ZBTB48, POLR2E, P4HB,
SYMPK, ATP13A2, BCL7C, NSMF, CLK3, RPIA, MAPK3, SEC61A1, SNRPA, ETFB, POR, CDHR5, ZNF428, CCDC85B, PHKG2, MRPL12, FADS3, DLST, EEF2, FURIN, TRIM28, PODXL2, DOK3, LRP3, GTF2F1,
NAA10, AOC1, CYTH2, RPL36, NFKBIB, RAB3A, RNF25, NDUFS7, NPLOC4, CARM1, CDT1, NECTIN2, BCORL1, DNM2, SUGP1, TMEM115, MARCHF2, CCNL2, HIF3A, ISOC2, EPN1, ZC3H3, SAFB, CDC34, FBXO2,
WNT4, MVP, SYN1, TM4SF5, FASTKD4, RUNDC3A, ST14, PRMT7, MAP4K2, SLC4A3, PCYT2, ARF5, WNT7A, TMED9, IRF7, EMD, MRPL4, PNPLA6, BLTP2, NCAPH2, IHH, DHX34, KIF22, POLD1, PPP6R1,
RPS9, CNOT3, LMTK2, ANKHD1, GFOD2, RBM38, WNT11, AP2M1, NPDC1, CAPN5, TSSC4, GAA, ATP6V0D1, HNRNPUL2, SPSB1, ZFTRAF1, ATOH1, SH2D2A, CALM3, AAMP, PDCD1, PPP4C, PRRC2A, RNASET2, BRMS1,
RHOC, GPR173, PMVK, BICRA, PLEKHA4, ACOT8, RNF126, BSG, LGALS4, PLPPR3, NADSYN1, SIRT6, PNMA3, DHRS3, ZDHHC3, SYP, TMEM59L, RHBDD3, MED9, PPIG, DOHH, TRAF4, SAMD4B, APEH, PRKCSH,
RFX2, SLC6A8, MYH7B, CHPF, PRPF31, TOP6BL, ARPC4, AKAP8L, PML, COG4, AANAT, ABCA7, TMEM222, PLD3, ENTPD6, CPTP, PSMD8, CDC37, RASSF7, PPM1G, ANKLE2, KANSL3, CDK5RAP2, ACOT7, SAP30BP,
ADRM1, TRPM4, ERI3, GET1, GJA3, KCNQ3, CENPO, TUFM, MXD4, ADAP1, KCTD17, LFNG, SIRT2, BBLN, EDN1, GRK2, PLEKHM2, SMARCB1, FUS, TGM5, E2F1, KIFC1, ADRA2C, FZD8, RPS6KB2,
MMP15, CLASRP, ANGPTL4, RETSAT, MYBPC3, MRPS12, FLNA, PSPN, USP5, SLC15A3, SLC29A3, AURKAIP1, TRIM15, TNNI3, IDUA, PNPLA2, TECR, LIPE, TLX2, THEMIS2, XRCC1, GAGE1, GSN, AATF, PCDHB12,
GPR37L1, RGS6, LRCH4, PITPNM1, HROB, PCYT1A, ATP1A3, SNAPC2, PITX3, JPT1, C1orf159, ARFRP1, MBD3, COX6A2, EIF4A3, GALR2, MAPT, ATXN2L, DGAT1, PGLS, CDKN2D, CLEC11A, NDUFV1, RAC3, MNMIP1,
CDK16, VAMP5, INTS1, PSAP, WBP4, MLLT1, WDR13, YJU2, DHX30, HS6ST1, SOX17, SEC24C, OAZ2, COPE, DGKZ, FUT3, PTCRA, EDN2, CBX8, PRDM8, ECH1, ANXA6, CLDN9, FDXR, PPP6R2,
ANGPTL8, ASB6, VARS1, SLC12A4, AHCY, ARHGEF16, BARX2, RBM42, TBC1D17, GOLGA2, AUP1, PYY, PFKL, TEX264, TUBB4B, ARPC1B, RHOG, MISP, DCAF15, KATNB1, LIG1, RCC1, RAB35, AGPAT2, CD2BP2,
PCDH1, ARHGDIA, PAK4, COL18A1, UNC93B1, RABAC1, CD151, SH3GL1, GPX4, GTF3C5, AGER, MAST1, SNRNP70, ILRUN, LSM7, ETHE1, VILL, S100G, SYT5, LRRFIP2, EIF5B, CHPF2, GCK, CASP3, THRAP3,
HSPBP1, TOM1L2, ASRGL1, SBF1, NAPA, R3HCC1, PRR14, CORO1B, LMBR1L, GPI, EIF4G1, ZNF787, SH3GLB2, MAD1L1, SSNA1
